Organism: Homo sapiens
Source: Enrichr library LINCS L1000 Chem Pert
Set type: genes differentially expressed after treatment with a drug or compound
Resource: https://clue.io/

Up-regulated or higher (62):
- ABCD3 (ATP binding cassette subfamily D member 3)
- ADAMTS7 (ADAM metallopeptidase with thrombospondin type 1 motif 7)
- ANKRD10 (ankyrin repeat domain 10)
- AP2S1 (adaptor related protein complex 2 subunit sigma 1)
- APEH (acylaminoacyl-peptide hydrolase)
- APOE (apolipoprotein E)
- ATP8B2 (ATPase phospholipid transporting 8B2)
- BSPRY (B-box and SPRY domain containing)
- C11orf71 (chromosome 11 open reading frame 71)
- C5 (complement C5)
- CACNG5 (calcium voltage-gated channel auxiliary subunit gamma 5)
- CASQ1 (calsequestrin 1)
- CCDC59 (coiled-coil domain containing 59)
- CCKBR (cholecystokinin B receptor)
- CDH3 (cadherin 3)
- CHD8 (chromodomain helicase DNA binding protein 8)
- CIAO3 (cytosolic iron-sulfur assembly component 3)
- CLEC16A (C-type lectin domain containing 16A)
- CLTB (clathrin light chain B)
- COIL (coilin)
- COL10A1 (collagen type X alpha 1 chain)
- CYLD (CYLD lysine 63 deubiquitinase)
- DICER1 (dicer 1, ribonuclease III)
- DSG2 (desmoglein 2)
- EGFR (epidermal growth factor receptor)
- ELAC2 (elaC ribonuclease Z 2)
- FGF6 (fibroblast growth factor 6)
- FOXC2 (forkhead box C2)
- GALNS (galactosamine (N-acetyl)-6-sulfatase)
- GBE1 (1,4-alpha-glucan branching enzyme 1)
- GJB3 (gap junction protein beta 3)
- GLP2R (glucagon like peptide 2 receptor)
- GPR65 (G protein-coupled receptor 65)
- HEMK1 (HemK methyltransferase 1, mitochondrial release factors N(5)-glutamine)
- HNF4G (hepatocyte nuclear factor 4 gamma)
- HOMER2 (homer scaffold protein 2)
- HSP90B1 (heat shock protein 90 beta family member 1)
- HSPH1 (heat shock protein family H (Hsp110) member 1)
- IDS (iduronate 2-sulfatase)
- IGHM (immunoglobulin heavy constant mu)
- ITM2B (integral membrane protein 2B)
- JPT2 (Jupiter microtubule associated homolog 2)
- KIF18B (kinesin family member 18B)
- KLHL21 (kelch like family member 21)
- KLHL26 (kelch like family member 26)
- LAP3 (leucine aminopeptidase 3)
- MELK (maternal embryonic leucine zipper kinase)
- NPTN (neuroplastin)
- NREP (neuronal regeneration related protein)
- NUP93 (nucleoporin 93)
- OR10H2 (olfactory receptor family 10 subfamily H member 2)
- PAGR1 (PAXIP1 associated glutamate rich protein 1)
- PHGDH (phosphoglycerate dehydrogenase)
- PPP6R1 (protein phosphatase 6 regulatory subunit 1)
- PRCP (prolylcarboxypeptidase)
- PTPN21 (protein tyrosine phosphatase non-receptor type 21)
- REG1CP (regenerating family member 1 gamma, pseudogene)
- SMNDC1 (survival motor neuron domain containing 1)
- SMYD3 (SET and MYND domain containing 3)
- SUV39H1 (SUV39H1 histone lysine methyltransferase)
- UBE2C (ubiquitin conjugating enzyme E2 C)
- UTP14A (UTP14A small subunit processome component)

Down-regulated or lower (30):
ADRB3, AGPAT4, AJAP1, ANAPC5, APMAP, ATP2B1, ATP6V0E1, AZI2, BAHCC1, BCAT1, CAPN6, CCDC33, CDC14B, CLUL1, DHRS2, EBP, EMC7, ENPP1, ERG28, ETV5, GUF1, HLA-DMA, HLA-DRA, HS3ST1, PRB1,
SESN1, SKP1, STAT5B, STX1A, TMEM230

Set: CPC006 A375 6H-parthenolide-20.0
